# BRD-K64748422

Organism: Homo sapiens
Source: Harmonizome dataset LINCS L1000 CMAP Chemical Perturbation Consensus Signatures
Set type: small molecule perturbation
Association: gene-small molecule associations by differential expression of gene following small molecule perturbation
Measurement: gene expression by L1000 assay

Increased expression (323):
DMRT1, ITSN1, TNFAIP1, XRCC6, MAU2, DENND5B, NEUROD2, OR10J1, PDE6H, FKRP, ELAVL2, CACNA1C, AOC3, SEMG1, SLC6A1, FABP1, MYO7B, LPAR2, PURG, LPA, SHISAL1, RPL41, UTF1, AGGF1, SREK1IP1,
CHIT1, CSF2, PTH, IFNA2, NR1I2, ZNF407, HTR2A, DKC1, CFL1, GADD45A, MTTP, HSD17B6, CADPS, ALDOB, SLC16A2, GLRA3, KLF7, UBE3C, SGCG, MPRIP, THPO, RPL23A, EDIL3, AMELX, PRL,
ALDH7A1, NEFH, NIN, PRND, XIAP, AFM, SYNE2, CLSTN2, RPS18, MAML3, EEIG1, GGCX, FEZF2, IL12B, TAF7L, RPS23, DDX25, CYP3A43, NACA4P, LPAR4, GYS2, CTPS1, GLP2R, CNGB1, C9,
GRIK3, DMC1, GABRA3, RORB, PRKN, PAFAH1B1, SPO11, ERP29, CHST3, ITGA1, LINC00574, LEFTY1, MCF2, TBR1, TULP2, B3GAT1, MOG, TEX14, PLEKHA2, PRSS21, PPIA, GPR176, HBE1, TUBB2A, UGT2B4,
HAO1, GRB14, IFNA8, GCKR, SLC30A3, LPAL2, RASL10A, SEMG2, GCGR, ACACB, NR1I3, DNAJB5, MAP3K4, NDUFAF7, SMTN, MOBP, ZFR2, STAT3, FAM131B, CSPG5, CYLC2, ARHGAP6, TRPC4, CRYBG2, RPL37A,
SMG7-AS1, PCYOX1, VHL, ACOXL, QPCTL, TSPAN2, PDC, PTPN11, AFAP1, TMPRSS15, ZXDB, FAM168B, KIF21B, SSTR2, CHRM3, CRISP2, ACSL6, ADAM2, VGLL3, RASSF8, G6PC1, ADAMTS20, WDR1, DEPDC5, ZNF674,
C8B, SLC25A31, CYP2C19, CRX, ABCG5, SHBG, MBTPS1, ZNF471, GOSR1, FCN3, DIS3, CPA1, AKR1D1, GREM2, EIF5B, KCNV2, TRAPPC8, PLA2G1B, CRTC3, ST3GAL1, SNRNP200, SOCS7, MUC13, RPL7A, RGN,
RFPL1, IL36G, B3GALT2, MYH11, UNG, CNMD, CCDC181, EIF2S3, ANGPTL3, HGFAC, MCF2L2, KCTD15, APOF, AICDA, SLC22A1, LUC7L3, FERMT2, TIMP4, ALAS1, CYP3A4, MUC3A, ANKRD7, NHLH2, NEUROG1, KCNIP1,
SPATA31F2P, NRG1, PDE6C, NME1, RND2, RASA1, DMXL1, RFPL1S, SERPINF2, ACSM5, WNT2B, SMG6, RNF17, SULT2A1, HADHB, DHFRP3, ZFP69B, PLIN1, KIAA1614, FSTL3, PIN1P1, P2RY2, PDGFB, ETNK2, MGLL,
TAOK2, LGMN, SLC38A4, SEPTIN7, SLC25A21, CDO1, SERPIND1, H2AZ2, IL17B, CLCA3P, SLC22A3, F9, TXNL4B, CDY1, CNGA1, SPOCK1, BACE2, ASCL2, RAP1A, IMPG1, PRM2, CLEC2D, OLR1, MUSK, TAC3,
PLEKHH3, FCGR1A, LY6G6D, SYCE1L, GUCY2C, DAZL, DESI1, CITED1, BRINP3, RARS2, F13B, NRXN2, SHH, WNT3, BPESC1, PWAR5, CTIF, IER2, CATSPERG, IQGAP1, TUBA4A, AGXT, OPCML, GPR35, TMEM127,
CDK12, EEF2, PEX5L, ATP5F1A, MLNR, TTR, TNFSF15, CRYBB1, RPE65, DDX4, AANAT, YBX1, PPP2R2B, CLSPN, BRDT, NR0B2, OR11A1, DUSP2, KCTD2, CRP, HMGN5, SLC26A4, LDHAL6B, SH3GL2, TPH1,
ZNF204P, KCNMA1, SLC8A2, FAM13C, TRMT44, CUX2, GOSR2, PPY, SLC12A2, CRCP, NGF, SLC4A10, EPPIN, UQCRB, OR6A2, CLUH, CCIN, ORAI2, ILF3, SUV39H2, BCAP31, COL4A1, GRK6

Decreased expression (234):
RPS3A, RPS15A, RPS27A, RPL22, RGS9, BIRC3, TRIM48, PRKAR2B, FCER1A, RPS21, CLEC4A, PGRMC1, CSF2RB, EOLA2-DT, PLGRKT, FCGR2B, CCNO, CD1C, TYR, RPS6KA5, RAB32, ALOX5, C11orf21, TPM1, MCOLN3,
PTGS1, TSPYL1, OCA2, MRPL40, ARL6IP5, HLA-DMB, LAMA1, ERMP1, CD1A, VDAC1, HDAC2, P2RY14, ITGAM, F13A1, UBR7, TBX19, DNAI4, HOXB2, NDUFA1, PRKG2, NAAA, RFX5, SSX3, FUT2, CD207,
BCL11A, MICU2, GTF3C3, PPP1R7, COX8A, HLA-DRB6, JAK2, HOXB6, G3BP1, GTF2A2, SPIB, PLCB1, MADCAM1, ALCAM, ZBTB24, CLEC7A, EXPH5, CTSC, ADCY7, CD86, DNAI7, AASDHPPT, CD8A, ADAM28, LCE2B,
AKR1C3, MFF, BIN2, GLRX, HLA-DQB2, EGLN3, MYOD1, RANBP17, FGL2, ZNF516, OSTM1, PTPN22, ATP7B, PAK3, HOXB5, TBX10, MUC4, HLA-DMA, UGP2, POM121L2, RTP4, PAX2, PPT2, TYRP1, PHYHIP,
CCDC170, ANKZF1, ING4, UBE2A, PDCD6, PIR, SKP2, SLC25A20, CHIA, GPR6, DSPP, LAMP2, JHY, ORC4, TFPI, SLC38A6, FRAS1, HOXB7, DNAH7, ATP12A, PGAP4, ALOX5AP, GALC, NCK1, PREP,
ZMYND10, NPEPL1, WHRN, SERTAD3, CYSLTR2, ATM, EPHA4, CD33, ATP4B, DYNC2H1, PGLYRP4, HHAT, ARF4, PRAMEF11, IDE, DYNLRB1, VRK1, DRC11, FADS1, FMO1, CBLIF, RNLS, GUCY1A1, CMAHP, CIITA,
PCTP, PDE6D, ANXA4, PTPRC, KLRD1, CISH, PPCS, RALGPS2, UAP1, PYCARD, FBRS, NDUFA7, ANKRD6, SLC46A3, POLE2, TTLL3, ANKRD28, MAD2L1, PRPF18, MRPL34, PTER, ZBTB44, HSD17B11, ABCC4, FBXL4,
YIPF6, DHRS7, GSTA4, CENPU, ABI3BP, CLEC10A, GPR183, FMO4, ADRB3, TFAM, MYOC, EBNA1BP2, ABCA12, DRC9, HYDIN, TLR2, MOXD1, RSRC1, CLEC1A, CHN1, SAMM50, LRIG1, DNAAF1, KDM5D, RASGRP1,
H2BC9, HTR3A, AGMAT, TPPP3, THBD, CASP4, PMEL, ASF1A, KLF4, MYCL, SIPA1L1, EXTL2, ZNF467, UCHL3, PLA2G4C, WFDC2, TTC13, BOLA1, RB1, ARHGAP26, RGS1, CXCR6, MAGED1, CDS1, HEY1,
PTS, CLDN4, TUBB1, CNDP2, CHST4, STK25, MON2, MYB, CYB5A
